# GSE114013,GSE114014 1 V 4 ITRACONAZOLE HUMAN (part 1 of 2)

Organism: Homo sapiens
Source: Enrichr library RummaGEO DrugPerturbations 2025
Set type: genes differentially expressed after treatment with a drug or compound
Resource: https://rummageo.com/

Up-regulated or higher (1599):
A1CF, AACS, AAR2, AARS1, ABAT, ABCA2, ABCA7, ABCC1, ABCC2, ABCD3, ABHD17C, ABLIM1, ABR, ABRAXAS2, ABTB3, ACAA2, ACACA, ACBD7, ACE2, ACER2, ACLY, ACOX1, ACP3, ACSF2, ACSF3,
ACSL5, ACSS2, ACTG1, ACTN1, ACVR1B, ADAM10, ADGRF4, ADGRG1, ADGRG5, ADIPOR1, ADIPOR2, ADIRF, ADPGK, ADRA1B, ADRA2C, AFAP1L2, AGO2, AGPAT2, AHCYL1, AIDA, AIFM1, AK3, AKAP1, AKAP14, AKR1A1,
AKR1C3, AKT1S1, ALDH1B1, ALDH2, ALDH4A1, ALDH9A1, ALDOC, ALKBH5, ALPK3, ALX4, AMELX, AMOT, AMPD2, ANAPC16, ANGEL1, ANKRD13B, ANKRD40CL, ANKRD46, ANKRD52, ANKRD9, ANKS4B, AOAH, AOC3, AP1G1, AP1M2,
AP2A1, APEX2, APOH, APP, APRT, AQR, ARAF, ARHGAP17, ARHGAP18, ARHGAP23, ARHGAP35, ARHGAP4, ARHGAP5, ARHGEF16, ARID1A, ARID1B, ARID3A, ARL3, ARPP19, ARRB2, ASH1L, ASS1, ATE1, ATF5, ATF7IP,
ATG16L1, ATG4A, ATG9A, ATMIN, ATN1, ATP1B1, ATP2A3, ATP5F1E, ATP5MF-PTCD1, ATP5PB, ATP6AP1, ATP6AP2, ATP6V0B, ATP6V0C, ATP6V0E1, ATP6V1C2, ATP6V1G1, ATP8B1, ATP9A, ATPAF1, ATRX, ATXN2L, AUNIP, AVEN, AVPI1,
AXIN1, B2M, B3GALT2, B4GALT5, BAHD1, BAIAP2, BAMBI, BAZ2A, BBC3, BBS2, BCAP31, BCAR1, BCAR3, BCCIP, BCL11B, BCL2L13, BCL9L, BICD1, BICD2, BIN2, BIRC5, BIRC7, BLTP2, BMF, BMP4,
BMP7, BMP8B, BNIP2, BOLA2-SMG1P6, BRD3, BRD7, BRI3BP, BRWD3, BTBD7, BTRC, BUB3, C14orf132, C1D, C1GALT1C1, C1orf105, C6orf15, C9orf153, C9orf78, CAB39L, CACYBP, CADPS, CALM1, CALM3, CALU, CAMK1D,
CAMK2G, CAMK2N1, CAMLG, CAMSAP2, CAMSAP3, CAMTA2, CAND1, CAP1, CAPN14, CAPN15, CAPZA1, CARD19, CARD8, CASP6, CASP7, CASZ1, CBFA2T2, CBX8, CCDC120, CCDC170, CCDC186, CCDC33, CCDC6, CCDC71L, CCDC77,
CCND2, CCNDBP1, CCNF, CCNQ, CCNY, CCSER2, CCT3, CD24, CD276, CD300E, CD46, CD82, CD9, CD93, CDA, CDAN1, CDC14A, CDC50B, CDCA8, CDCP1, CDH13, CDH17, CDHR1, CDHR2, CDIP1,
CDK1, CDK6, CDKN1C, CDKN2D, CDT1, CDX2, CEACAM1, CEBPA, CELSR1, CELSR2, CENPF, CEPT1, CERS2, CES1, CFAP20, CFAP20DC, CFAP61, CGREF1, CHD4, CHD8, CHI3L1, CHPT1, CHST11, CHST13, CHST15,
CHST3, CIAO2A, CIB2, CIPC, CITED2, CIZ1, CLCN5, CLDN9, CLIC2, CLIC5, CLIP2, CLPX, CLSTN1, CLTA, CLTC, CLUH, CMIP, CMPK1, CMPK2, CMTM6, CNNM3, CNOT1, CNPY3, COG1, COL18A1,
COL5A1, COL6A1, COLGALT1, COMP, COQ8A, COX4I1, COX5A, CPEB4, CPNE1, CPPED1, CRAMP1, CREBBP, CRK, CRTC1, CRYL1, CSDE1, CSF2RA, CSK, CST7, CSTF1, CTBP2, CTCF, CTDSPL, CTDSPL2, CTNNBIP1,
CTPS2, CTSA, CTSD, CTSS, CTSV, CTSZ, CTTNBP2NL, CTU1, CUL4B, CUL9, CXCR3, CXXC5, CYFIP1, CYP2F1, CYP2W1, CYP4F3, CYP51A1, DAB2IP, DAG1, DAND5, DCAF12, DCAF7, DCLRE1C, DCTN5, DCXR,
DDX23, DDX3X, DDX54, DECR2, DEFA6, DENND1A, DENND1B, DEPDC7, DESI2, DEXI, DGKD, DHCR7, DHDDS, DHRS3, DHRSX, DHX32, DHX38, DHX8, DIAPH2, DICER1, DIO3, DKC1, DLAT, DLL4, DLX3,
DLX5, DLX6, DNAAF3, DNAJA1, DNAJA3, DNAJA4, DNASE1, DNM3, DNTTIP2, DOCK1, DOK4, DOK7, DOLPP1, DPEP1, DPP8, DR1, DRAM2, DRG2, DSTYK, DUS1L, DYNLL2, E4F1, ECE1, ECHDC3, ECI1,
ECPAS, EDC3, EDC4, EEF1D, EEF2K, EFL1, EHD4, EIF2S2, EIF4A3, EIF4EBP2, EIF6, ELAPOR2, ELAVL2, ELF3, ELF4, ELK4, ELOB, ELOVL1, ELOVL5, EMC4, EMC7, ENPP4, ENTPD5, ENTREP2, EP400,
EPB41L1, EPB41L4B, EPC1, EPHX4, EPN1, EPRS1, EPS15L1, EPS8L1, EPS8L3, ERAP2, ERBB2, ERBB3, ERBIN, ERG28, ERGIC2, ERGIC3, ERLIN1, ERMP1, ERP29, ERVMER34-1, ERVV-1, ETV4, ETV6, ETV7, EVI5,
F11R, F13A1, F8A2, F8A3, FAAH2, FABP5, FADS6, FAF1, FAIM2, FAM110C, FAM168B, FAM171A1, FAM20B, FAM222B, FAM234A, FAM246C, FAM3C, FAM3D, FAM50B, FAM53B, FASN, FASTKD4, FBLIM1, FBRS, FBRSL1,
FBXL17, FBXO34, FBXW2, FBXW4, FCGRT, FDPS, FGD3, FGD6, FGFR3, FGFR4, FGFRL1, FHIP2A, FKBP10, FLNA, FLNB, FMN1, FMNL3, FMR1, FNBP1L, FNDC3A, FNDC3B, FNIP1, FOXJ3, FOXK2, FOXN1,
FOXN3, FRMD4A, FUNDC2, FURIN, FXYD3, FZD10, FZD7, FZR1, GABRA3, GADD45G, GALK2, GALNT12, GALNT2, GALNT6, GAN, GAPDH, GAPVD1, GARIN5A, GATAD2B, GCLM, GCN1, GDAP2, GDF10, GDI1, GDPD3,
GDPD5, GEMIN4, GGH, GINM1, GIT1, GJB1, GLB1, GLCE, GLDN, GLE1, GLIS2, GNAL, GNAS, GNG13, GNL3L, GNS, GOLGA3, GOLGA7B, GOLM1, GOLM2, GOPC, GORASP1, GPD2, GPKOW, GPN2,
GPR155, GPR157, GPR15LG, GPR35, GPRASP2, GPRIN2, GRAMD2A, GRB7, GREB1L, GRHL3, GRK2, GRK5, GRM8, GRPEL1, GSE1, GSPT1, GSTM3, GSTO2, GTF2F1, GTF2IRD1, GTF3C4, GUCY2C, GUSB, GZMB, H2AC6,
H2AJ, H2BC12, H2BC4, H2BC5, H3-3B, H3C7, HACD3, HACL2, HAGH, HAUS4, HAUS7, HCCS, HDAC4, HDAC6, HDGF, HDIP1, HEBP1, HENMT1, HES5, HEXD, HIPK1, HLA-B, HLA-C, HMGCR, HMGCS2,
HMOX1, HMOX2, HNF1A, HNRNPC, HNRNPF, HNRNPH2, HOXA11, HOXA5, HOXA9, HOXC11, HPRT1, HPS1, HS6ST1, HSD11B2, HSD17B11, HSFX2, HSP90AA1, HSPA12A, HSPA1A, HSPG2, HTATSF1, HUNK, HUWE1, HYCC1, ID2,
ID4, IDH2, IDH3G, IDI1, IFFO2, IFI30, IFI6, IGBP1, IGF2, IGF2BP1, IGF2R, IGFBP4, IGFL2, IGSF21, IGSF23, IHH, IL15, IL22RA1, IL2RG, IL4R, INAFM2, INAVA, INPP5D, INSIG1, INSR,
INTS14, IPMK, IRAK1, IREB2, IRS2, ISG15, ISG20L2, ISL1, ISM2, IST1, ITFG1, ITGB1, ITGB4, ITPKB, ITPRIPL2, IVNS1ABP, JADE2, JDP2, JPT2, JUND, JUP, KANK1, KAT8, KATNBL1, KCNAB2,
KCNC4, KCNH8, KCNK5, KDELR1, KDF1, KDM4A, KDM4B, KEAP1, KHDRBS3, KIAA0040, KIAA1217, KIAA1958, KIAA2013, KIF1B, KIF1C, KIF20B, KIF22, KIF23, KIF26A, KIF3B, KIF4A, KIRREL1, KIT, KL, KLF4,
KLHDC7A, KLHL20, KLHL42, KLK1, KPNB1, KREMEN1, KRT18, KRT19, KRT38, KRT8, KRT80, KYAT1, L3MBTL3, LAGE3, LAMA4, LAMB3, LAMP2, LAPTM4A, LARP4B, LASP1, LATS1, LCMT1, LEMD3, LGALS3, LGALS3BP,
LGMN, LHFPL7, LIMS1, LITAF, LLGL2, LOC102724428, LPAR5, LPCAT2, LPCAT4, LPIN1, LRIT2, LRP11, LRP6, LRP8, LRRC41, LRRC47, LRRC57, LRRC75A, LRRC8A, LY75-CD302, LYPD3, LYRM1, M6PR, MACROH2A2, MAD2L1BP,
MAGEA3, MAGI3, MAN1A1, MAN1B1, MAN2A2, MAN2C1, MANSC1, MAP1LC3A, MAP2K2, MAP3K5, MAPK3, MAPRE3, MARVELD2, MAST2, MAST3, MAZ, MB21D2, MBOAT2, MBOAT7, MBTPS1, MCRIP2, MED13, MED24, MEP1A, MEPCE,
MESP2, METRNL, METTL25B, METTL9, MFAP3, MFAP3L, MFSD2A, MGAT4B, MGAT5, MGRN1, MICOS10-NBL1, MIDEAS, MIER2, MINDY4, MINK1, MISP, MKI67, MKNK1, MKRN1, MLF1, MLLT10, MMGT1, MMP12, MMP24OS, MMS19,
MNMIP1, MOGAT3, MON1B, MORF4L1, MORF4L2, MOSPD2, MPC2, MPG, MPP7, MPST, MPZ, MPZL1, MRLN, MRM3, MROH6, MRPL13, MRPL14, MRPL34, MRPL45, MRPS15, MRPS2, MRPS24, MRPS34, MSL1, MSLN,
MSMO1, MT1B, MT1E, MT2A, MTFR1, MTHFD1, MTM1, MTOR, MTR, MTX3, MUC1, MUC12, MUC13, MUC20, MUC3B, MVD, MVP, MYCL, MYCN, MYEF2, MYH14, MYL3, MYO18A, MYO19, MYO1D,
MYO1E, MYO7A, MYO9B, MYZAP, N4BP2, NAA25, NAA30, NAA60, NAALADL2, NANOS3, NAP1L5, NAPG, NAPSA, NBEAL2, NBPF20, NBR1, NCBP3, NCKAP5, NCOA4, NCOA6, NCOR2, NDUFA6, NDUFA8, NDUFAB1, NDUFB11,
NDUFB8, NDUFS5, NELFA, NELFCD, NELL2, NEO1, NEURL1B, NFAT5, NFATC3, NFKBIA, NFS1, NFYC, NHEJ1, NHLRC1, NHLRC3, NHSL1, NIBAN2, NIPAL4, NKD2, NLRP14, NLRP2, NME3, NOD1, NODAL, NOL4L,
NOMO1, NOMO2, NOMO3, NONO, NOP10, NOP53, NOSIP, NOTCH1, NPC1, NPC1L1, NPEPL1, NPNT, NPTN, NPTX2, NQO1, NR1H2, NR2F2, NR4A2, NRAS, NRDC, NRXN2, NRXN3, NSDHL, NSG2, NTN4,
NTNG2, NTRK2, NTSR1, NUAK2, NUCB1, NUCKS1, NUDC, NUDT19, NUDT21, NUF2, NUMA1, NUP188, NUP210, NUP62, NUSAP1, NUTM2F, OAS1, OAS3, OAT, OGFRL1, OLFM1, OLFML2B, OLR1, ORAI3, ORC3,
OSBPL11, OTUD1, OTUD4, OVOL1, OXR1, P2RX4, P3H3, P3H4, P4HA2, PABPC4, PADI1, PADI2, PANK1, PANK3, PAQR5, PAQR7, PARP16, PARVG, PCBD1, PCBP1, PCBP3, PCCA, PCDH10, PCDHB16, PCDHGA5,
PCDHGC3, PCED1B, PCSK5, PCSK9, PDCD2, PDE4DIP, PDHA1, PDK3, PDK4, PDLIM1, PDXDC1, PEBP4, PEDS1, PELP1, PEPD, PER3, PERP, PEX14, PEX6, PGAM4, PGAP6, PGF, PGK1, PGLS, PGRMC1,
PHACTR2, PHF12, PHF2, PHF8, PHGDH, PHLDB1, PHLDB3, PIAS4, PIEZO1, PIGS, PIK3R2, PIP4P1, PIR, PITX2, PKIB, PKNOX2, PLA2G15, PLAGL1, PLAGL2, PLCH2, PLEKHA1, PLEKHA6, PLEKHG5, PLEKHG6, PLEKHM2,
PLEKHS1, PLIN2, PLIN4, PLLP, PLOD1, PLP2, PLPP2, PLS3, PLXNB2, PMEPA1, PMF1-BGLAP, PMM2, PNPLA6, PODNL1, POFUT1, POGK, POGZ, POLE3, POLR1A, POLR1B, POLR2C, POLRMT, PON2, PPAN-P2RY11, PPARA,
PPCS, PPFIA3, PPIE, PPL, PPP1R14A, PPP1R14C, PPP1R14D, PPP1R15B, PPP1R9B, PPP2R1A, PPP4R3A, PPP6C, PPP6R1, PPT1, PPY, PRDM1, PRDM11, PRDM16, PRDM2, PRDX1, PRELID3B, PRKAA2, PRKAR2A, PRKCZ, PRKD2,
PRNP, PROX1, PRPF38B, PRPF4, PRPF8, PRPS2, PRR12, PRR14, PRR15L, PRR9, PRRG1, PRSS23, PRSS33, PRSS36, PRSS8, PRUNE2, PSMA3, PSMA4, PSMA6, PSMB10, PSMB4, PSMB5, PSMB6, PSMB8, PSMD10,
PSMD7, PSPN, PSTPIP2, PTBP3, PTGES, PTGES2, PTGFRN, PTGR3, PTH1R, PTK7, PTMA, PTP4A3, PTPN12, PTPN3, PTPN9, PTPRA, PTPRD, PTPRU, PUM1, PWWP2B, PYCR2, QPRT, QRSL1, QSOX2, RAB11A,
RAB11FIP5, RAB14, RAB21, RAB22A, RAB31, RAB32, RAB33A, RAB40B, RAB40C, RAB4A, RACGAP1, RAD23A, RAET1E, RAI2, RALY, RAP1A, RAP1GAP2, RAPGEFL1, RAPH1, RARG, RBFOX3, RBM15, RBM23, RBM38, RBMS1,
RBPJ, RCC1, RCC2, RCOR1, RDH11, REEP1, REPIN1, RERE, RFLNA, RGCC, RGPD4, RHBDF1, RHBDF2, RHOF, RIIAD1, RIMBP2, RLIM, RMDN3, RNASE1, RNASE3, RNASEH2A, RNF11, RNF111, RNF128, RNF212,
RNF220, RNF223, RNF24, RNF39, RNF40, RNF43, ROPN1B, RPAP1, RPL15, RPL18, RPL36A, RPL39, RPL39L, RPL5, RPLP0, RPLP1, RPP38, RPRD2, RPS11, RPS15A, RPS26, RPS27, RPS27L, RPS29, RPS5,
RPS6KA1, RPS8, RRAGC, RSBN1, RTF1, RTF2, RUBCNL, RUNX1, RXRA, SAPCD2, SAR1B, SARS1, SART3, SBNO2, SC5D, SCAF1, SCAF8, SCAMP2, SCAND1, SCAP, SCAPER, SCARB1, SCD, SCMH1, SCNN1A,
SCNN1B, SCNN1G, SDC1, SDF2, SDF4, SDHB, SEC14L2, SEC16A, SELENOW, SEMA3F, SEMA4D, SEPTIN9, SERF2, SERINC5, SERPINF1, SESN1, SESN3, SET, SF3B3, SGF29, SGK3, SGPP2, SH3BGRL2, SH3BP1, SH3BP5,
SH3D19, SH3GLB2, SH3KBP1, SH3PXD2A, SHANK2, SHB, SHISA6, SHMT2, SHROOM1, SHROOM2, SIGMAR1, SIRPA, SIRT6, SKI, SLC16A10, SLC1A5, SLC20A1, SLC22A14, SLC22A15, SLC24A3, SLC25A1, SLC25A24, SLC26A3, SLC27A2, SLC2A1,
SLC2A13, SLC2A8, SLC30A1, SLC30A2, SLC31A1, SLC35A2, SLC35E1, SLC39A1, SLC39A5, SLC3A2, SLC44A1, SLC5A6, SLC71A1, SLC7A5, SLC7A7, SLC7A8, SLC9A7, SLFN13, SLX1B, SMAD3, SMAD6, SMAD7, SMAGP, SMARCA2, SMCR8,
SMG7, SMIM24, SMIM29, SMIM3, SMPDL3A, SMTNL2, SNAI1, SNIP1, SNRNP70, SNRPA1, SNTB1, SNTB2, SNX1, SNX18, SOCS4, SOCS5, SORBS1, SORL1, SORT1, SOS2, SOWAHA, SP3, SP5, SP6, SPAG5,
SPAG7, SPAG9, SPECC1, SPIN4, SPINK1, SPINT1, SPIRE2, SPNS1, SPNS2, SPOPL, SPPL2A, SPPL3, SPRING1, SPSB3, SPTSSA, SQLE, SREBF1, SRMS, SRP14, SRP9, SRPX2, SRRM2, SRSF4, SSH2, ST3GAL4,
ST6GAL1, ST6GALNAC4, STAC3, STARD13, STARD4, STIL, STIM2, STON1, STRBP, STRIP1, STRN3, STRN4, STS, STX16, STYXL2, SUCO, SULT1A1, SULT1A3, SULT1B1, SUMO2, SUPT16H, SUPT4H1, SUPT6H, SURF4, SUSD1,
SUSD3, SUSD6, SUV39H1, SYBU, SYN3, SYNE2, SYNE4, SYT7, SZRD1, TAC4, TACC2, TACR1, TACSTD2, TAF3, TAF5, TAGAP, TBC1D12, TBC1D2, TBC1D3L, TBC1D8B, TBC1D9B, TBL1XR1, TBX2, TBX20, TCEA2,
TCIRG1, TCP1, TDP1, TDRD7, TEAD4, TERF2, TESK1, TET3, TEX2, TFCP2L1, TFEB, TGFBI, TGFBR3, TGOLN2, TH, THOC6, THRA, THUMPD1, TINAG, TINAGL1, TINCR, TLE3, TM9SF3, TM9SF4, TMCO1,
TMED2, TMED3, TMED5, TMED7-TICAM2, TMEM106C, TMEM117, TMEM143, TMEM164, TMEM176A, TMEM185A, TMEM186, TMEM208, TMEM214, TMEM245, TMEM51, TMEM53, TMEM62, TMEM63C, TMEM69, TMEM87A, TMEM97, TMOD3, TMPRSS13, TMPRSS2, TMPRSS3,
TMTC3, TNFRSF1B, TNFSF9, TNN, TNRC18, TNS3, TOB1, TOM1L2, TOR1AIP1, TOR3A, TP53, TP53BP2, TPD52L1, TPPP3, TPRG1L, TPRN, TPX2, TRAF5, TRAF7, TRIL, TRIM2, TRIM28, TRIM29, TRIM33, TRIM47,
TRIM56, TRIM65, TRIP10, TRPM4, TRPS1, TRPV3, TSC22D3, TSHZ1, TSPAN1, TSPAN12, TSPAN2, TSPAN33, TSPAN6, TSPEAR, TSPYL1, TSPYL2, TSR1, TSR2, TTC39A, TTPA, TUBAL3, TUFM, TUFT1, TULP4, TVP23B,
TWIST1, TXNDC11, TXNDC16, TYRO3, TYSND1, UBE2I, UBE2J1, UBE2Q1, UBE2R2, UBE3A, UBE4B, UBIAD1, UBL4A, UBN1, UBR1, ULK1, UNC13C, UNC13D, UNC45A, UPF1, UPK2, USP11, USP3, USP32, USP37,
USP7, UTP11, UXS1, VAMP7, VANGL1, VAPB, VAV2, VAV3, VCP, VDR, VEGFA, VEPH1, VGLL3, VIL1, VKORC1L1, VLDLR, VPS39, VPS4A, VSIR, VWA2, WAC, WASF2, WASF3, WBP11, WDR20,
WDR33, WDTC1, WFIKKN1, WFS1, WHAMM, WHRN, WIF1, WIPF1, WNT5A, WWC3, WWP1, WWTR1, XAB2, XIAP, XPO6, XPOT, XYLT1, YBX1, YPEL3, YY1, ZBTB14, ZBTB34, ZBTB44, ZBTB6, ZBTB7A,
ZCCHC10, ZCCHC14, ZCCHC24, ZDBF2, ZDHHC9, ZER1, ZFHX3, ZFP36L2, ZFP91, ZHX2, ZIM3, ZMIZ1, ZMYM3, ZMYND11, ZNF10, ZNF106, ZNF134, ZNF14, ZNF174, ZNF185, ZNF211, ZNF213, ZNF217, ZNF280B, ZNF282,
ZNF469, ZNF488, ZNF518B, ZNF547, ZNF548, ZNF592, ZNF597, ZNF598, ZNF609, ZNF646, ZNF652, ZNF687, ZNF768, ZNF772, ZNF785, ZNF787, ZNF813, ZNRF2, ZNRF3, ZRANB1, ZSCAN4, ZSWIM9, ZXDB, ZZEF1

Down-regulated or lower (1675):
PDIA5, TOP1, YWHAB, EMC2, PITPNC1, ARL14EP, NOX1, CENPH, PRSS12, NADSYN1, ZNF701, BRMS1L, FAM241A, APPL1, EFNB2, TMEM230, SIX2, EEF1G, ALG9, ESYT2, TGIF2, LACTB2, ARSA, FHAD1, IKZF2,
ENTPD6, SRRD, ETV5, TCEA3, DNAJC8, RAB5IF, LARP6, TRAPPC6B, SLC7A8, NAGS, MACO1, PI3, CADM4, RPN2, NYNRIN, PLAG1, ARL17B, PSMD2, TM4SF4, PRP4K, METTL2A, TM4SF1, TMC6, KIF18A, DCDC2

Study: GSE114013, GSE114014
